Organism: Homo sapiens
Source: Enrichr library LINCS L1000 Chem Pert
Set type: genes differentially expressed after treatment with a drug or compound
Resource: https://clue.io/

Up-regulated or higher (85):
- KLHL24 (kelch like family member 24)
- COL11A1 (collagen type XI alpha 1 chain)
- AFF1 (ALF transcription elongation factor 1)
- QPRT (quinolinate phosphoribosyltransferase)
- BSDC1 (BSD domain containing 1)
- CCDC28A (coiled-coil domain containing 28A)
- SCGB1A1 (secretoglobin family 1A member 1)
- SPR (sepiapterin reductase)
- HSP90B1 (heat shock protein 90 beta family member 1)
- CX3CL1 (C-X3-C motif chemokine ligand 1)
- CHORDC1 (cysteine and histidine rich domain containing 1)
- COL5A2 (collagen type V alpha 2 chain)
- MAPT (microtubule associated protein tau)
- KRT5 (keratin 5)
- ASS1 (argininosuccinate synthase 1)
- C1orf115 (chromosome 1 open reading frame 115)
- CDK7 (cyclin dependent kinase 7)
- TARP (TCR gamma alternate reading frame protein)
- MAOA (monoamine oxidase A)
- GTF2B (general transcription factor IIB)
- AHSA1 (activator of HSP90 ATPase activity 1)
- IL7R (interleukin 7 receptor)
- WWP1 (WW domain containing E3 ubiquitin protein ligase 1)
- FXR1 (FMR1 autosomal homolog 1)
- MYL9 (myosin light chain 9)
- CNOT4 (CCR4-NOT transcription complex subunit 4)
- IDO1 (indoleamine 2,3-dioxygenase 1)
- MAGEA3 (MAGE family member A3)
- MSMB (microseminoprotein beta)
- CALCOCO2 (calcium binding and coiled-coil domain 2)
- CPNE3 (copine 3)
- BEX1 (brain expressed X-linked 1)
- CARMIL1 (capping protein regulator and myosin 1 linker 1)
- BASP1 (brain abundant membrane attached signal protein 1)
- GLUL (glutamate-ammonia ligase)
- SERPINH1 (serpin family H member 1)
- CRABP1 (cellular retinoic acid binding protein 1)
- CASK (calcium/calmodulin dependent serine protein kinase)
- CLU (clusterin)
- H2BC8 (H2B clustered histone 8)
- MAGED1 (MAGE family member D1)
- NRN1 (neuritin 1)
- HSPA1A (heat shock protein family A (Hsp70) member 1A)
- BEX4 (brain expressed X-linked 4)
- DNAJB1 (DnaJ heat shock protein family (Hsp40) member B1)
- CDK19 (cyclin dependent kinase 19)
- ST13 (ST13 Hsp70 interacting protein)
- PIK3R3 (phosphoinositide-3-kinase regulatory subunit 3)
- H2AC6 (H2A clustered histone 6)
- MLLT11 (MLLT11 transcription factor 7 cofactor)
- PDCD4 (programmed cell death 4)
- HSPH1 (heat shock protein family H (Hsp110) member 1)
- TIMP3 (TIMP metallopeptidase inhibitor 3)
- MAGED2 (MAGE family member D2)
- FN1 (fibronectin 1)
- HSPA8 (heat shock protein family A (Hsp70) member 8)
- CADM1 (cell adhesion molecule 1)
- P4HA2 (prolyl 4-hydroxylase subunit alpha 2)
- UBFD1 (ubiquitin family domain containing 1)
- GPC3 (glypican 3)
- SLC11A2 (solute carrier family 11 member 2)
- EAPP (E2F associated phosphoprotein)
- TSPYL5 (TSPY like 5)
- EIF4B (eukaryotic translation initiation factor 4B)
- MSMO1 (methylsterol monooxygenase 1)
- HMOX1 (heme oxygenase 1)
- RGS2 (regulator of G protein signaling 2)
- GADD45B (growth arrest and DNA damage inducible beta)
- RABGAP1 (RAB GTPase activating protein 1)
- HSPA6 (heat shock protein family A (Hsp70) member 6)
- DDC (dopa decarboxylase)
- BAG3 (BAG cochaperone 3)
- HMGCS1 (3-hydroxy-3-methylglutaryl-CoA synthase 1)
- CAMK2N1 (calcium/calmodulin dependent protein kinase II inhibitor 1)
- SGCB (sarcoglycan beta)
- CRYAB (crystallin alpha B)
- ALCAM (activated leukocyte cell adhesion molecule)
- MAGEA6 (MAGE family member A6)
- PIR (pirin)
- BCL11A (BCL11 transcription factor A)
- HOXC6 (homeobox C6)
- KRT13 (keratin 13)
- SIDT2 (SID1 transmembrane family member 2)
- MME (membrane metalloendopeptidase)
- XBP1 (X-box binding protein 1)

Down-regulated or lower (112):
- ALDH1A3 (aldehyde dehydrogenase 1 family member A3)
- ARL4C (ARF like GTPase 4C)
- ASF1B (anti-silencing function 1B histone chaperone)
- ASRGL1 (asparaginase and isoaspartyl peptidase 1)
- BHLHE40 (basic helix-loop-helix family member e40)
- BRCA1 (BRCA1 DNA repair associated)
- CAPN2 (calpain 2)
- CARD10 (caspase recruitment domain family member 10)
- CCL2 (C-C motif chemokine ligand 2)
- CCNE2 (cyclin E2)
- CD24 (CD24 molecule)
- CD69 (CD69 molecule)
- CDA (cytidine deaminase)
- CDC25A (cell division cycle 25A)
- CDC45 (cell division cycle 45)
- CDC6 (cell division cycle 6)
- CDCA4 (cell division cycle associated 4)
- CDKN1A (cyclin dependent kinase inhibitor 1A)
- CENPU (centromere protein U)
- CKLF (chemokine like factor)
- CSTA (cystatin A)
- CYBA (cytochrome b-245 alpha chain)
- DHFR (dihydrofolate reductase)
- DNAJC9 (DnaJ heat shock protein family (Hsp40) member C9)
- DTL (denticleless E3 ubiquitin protein ligase adapter)
- DUSP6 (dual specificity phosphatase 6)
- EIF5 (eukaryotic translation initiation factor 5)
- EIF5A (eukaryotic translation initiation factor 5A)
- ELK3 (ETS transcription factor ELK3)
- EPHB2 (EPH receptor B2)
- EREG (epiregulin)
- EZH2 (enhancer of zeste 2 polycomb repressive complex 2 subunit)
- FEN1 (flap structure-specific endonuclease 1)
- FOSL1 (FOS like 1, AP-1 transcription factor subunit)
- FXYD5 (FXYD domain containing ion transport regulator 5)
- G0S2 (G0/G1 switch 2)
- GFPT2 (glutamine--fructose-6-phosphate transaminase 2)
- GINS1 (GINS complex subunit 1)
- GINS2 (GINS complex subunit 2)
- GMNN (geminin DNA replication inhibitor)
- GNG11 (G protein subunit gamma 11)
- GSAP (gamma-secretase activating protein)
- HAT1 (histone acetyltransferase 1)
- HELLS (helicase, lymphoid specific)
- HNMT (histamine N-methyltransferase)
- HNRNPAB (heterogeneous nuclear ribonucleoprotein A/B)
- HOPX (HOP homeobox)
- ID1 (inhibitor of DNA binding 1)
- ID2 (inhibitor of DNA binding 2)
- IER2 (immediate early response 2)
- IER3 (immediate early response 3)
- IGF1 (insulin like growth factor 1)
- IGFBP3 (insulin like growth factor binding protein 3)
- IL13RA2 (interleukin 13 receptor subunit alpha 2)
- IMPA2 (inositol monophosphatase 2)
- INAVA (innate immunity activator)
- ITGA6 (integrin subunit alpha 6)
- JUN (Jun proto-oncogene, AP-1 transcription factor subunit)
- KRT1 (keratin 1)
- KRT10 (keratin 10)
- LAMC2 (laminin subunit gamma 2)
- LGALS1 (galectin 1)
- LIF (LIF interleukin 6 family cytokine)
- LSM5 (LSM5 homolog, U6 small nuclear RNA and mRNA degradation associated)
- MCM10 (minichromosome maintenance 10 replication initiation factor)
- MCM2 (minichromosome maintenance complex component 2)
- MCM3 (minichromosome maintenance complex component 3)
- MCM4 (minichromosome maintenance complex component 4)
- MCM5 (minichromosome maintenance complex component 5)
- MCM6 (minichromosome maintenance complex component 6)
- MCM7 (minichromosome maintenance complex component 7)
- MMP7 (matrix metallopeptidase 7)
- MPZL2 (myelin protein zero like 2)
- MYBL2 (MYB proto-oncogene like 2)
- MYC (MYC proto-oncogene, bHLH transcription factor)
- PCNA (proliferating cell nuclear antigen)
- PHLDA1 (pleckstrin homology like domain family A member 1)
- PHLDA2 (pleckstrin homology like domain family A member 2)
- PHYH (phytanoyl-CoA 2-hydroxylase)
- PLAT (plasminogen activator, tissue type)
- PLN (phospholamban)
- PMEPA1 (prostate transmembrane protein, androgen induced 1)
- POLE2 (DNA polymerase epsilon 2, accessory subunit)
- PRIM1 (DNA primase subunit 1)
- PRKACB (protein kinase cAMP-activated catalytic subunit beta)
- PRKCA (protein kinase C alpha)
- PXN (paxillin)
- RAB31 (RAB31, member RAS oncogene family)
- RAD51 (RAD51 recombinase)
- RAP1GAP (RAP1 GTPase activating protein)
- RFC2 (replication factor C subunit 2)
- RFC4 (replication factor C subunit 4)
- RPIA (ribose 5-phosphate isomerase A)
- RPS6KA1 (ribosomal protein S6 kinase A1)
- RXYLT1 (ribitol xylosyltransferase 1)
- SFN (stratifin)
- SLC37A4 (solute carrier family 37 member 4)
- SNAI2 (snail family transcriptional repressor 2)
- SORL1 (sortilin related receptor 1)
- SPON1 (spondin 1)
- STK10 (serine/threonine kinase 10)
- TCFL5 (transcription factor like 5)
- TFDP1 (transcription factor Dp-1)
- TFPI2 (tissue factor pathway inhibitor 2)
- TLCD3A (TLC domain containing 3A)
- TNC (tenascin C)
- TUBA4A (tubulin alpha 4a)
- TYMS (thymidylate synthetase)
- UBE2E3 (ubiquitin conjugating enzyme E2 E3)
- UPP1 (uridine phosphorylase 1)
- VCAN (versican)
- VRK1 (VRK serine/threonine kinase 1)

Gene set: LJP005 HCC515 24H-NVP-AUY922-0.37
